Organism: Homo sapiens
Source: Harmonizome dataset LINCS L1000 CMAP Chemical Perturbation Consensus Signatures
Set type: small molecule perturbation
Association: gene-small molecule associations by differential expression of gene following small molecule perturbation
Measurement: gene expression by L1000 assay

Increased expression (2):
SNAP25, STAP2

Decreased expression (1):
- TUBB6 (tubulin beta 6 class V)

Gene set: BRD-K53290146
